Organism: Homo sapiens
Source: Enrichr library LINCS L1000 Chem Pert
Set type: genes differentially expressed after treatment with a drug or compound
Resource: https://clue.io/

Up-regulated or higher (93):
BCL6, SQLE, GLS, S100A4, STXBP1, LTBP3, SLC1A1, SAT1, S100A10, AACS, SPTSSA, ALDOC, ME1, PLA2G2A, TFPI2, MVP, NSDHL, CPE, PENK, ELOVL5, LPIN1, CCDC85B, TUBA1A, DEPP1, PEG10,
TFRC, ACSL3, TEX2, BEX1, G6PD, LDOC1, INSIG1, FDFT1, GLRX, SOX9, SH3BGRL, LSS, BNIP3L, LXN, HMGCR, ID1, CD9, VAT1, BASP1, CEMIP, RARRES1, ACAT2, ROBO1, DCN, TM7SF2,
MAGED1, GSTA4, FADS1, CYB5A, IFI6, CCNG2, FDPS, C3, NR3C1, H2BC12, DPYSL2, CFB, MSMO1, ABAT, NIPSNAP1, EBP, HES1, SC5D, DHCR7, CYP51A1, FASN, MBOAT7, NPC1, DHCR24, HMGCS1,
PLK2, HSD17B7, CLDN10, PRAF2, MTSS1, SREBF2, FADS2, ACLY, SCD, HLA-DQA1, CYP1B1, DSP, KRT23, LDLR, FNBP1, PPL, IDI1, NOTCH2NLA

Down-regulated or lower (60):
- IGFBP3 (insulin like growth factor binding protein 3)
- HNRNPH3 (heterogeneous nuclear ribonucleoprotein H3)
- SCGB2A1 (secretoglobin family 2A member 1)
- MYL9 (myosin light chain 9)
- NUP98 (nucleoporin 98 and 96 precursor)
- CSRP2 (cysteine and glycine rich protein 2)
- PLAC8 (placenta associated 8)
- C8orf33 (chromosome 8 open reading frame 33)
- HNRNPD (heterogeneous nuclear ribonucleoprotein D)
- MCM2 (minichromosome maintenance complex component 2)
- SPR (sepiapterin reductase)
- EFHD1 (EF-hand domain family member D1)
- PTPRN2 (protein tyrosine phosphatase receptor type N2)
- DTL (denticleless E3 ubiquitin protein ligase adapter)
- SLC39A8 (solute carrier family 39 member 8)
- NT5DC2 (5'-nucleotidase domain containing 2)
- TAGLN (transgelin)
- ADRB2 (adrenoceptor beta 2)
- PCOLCE2 (procollagen C-endopeptidase enhancer 2)
- CST7 (cystatin F)
- SCGB2A2 (secretoglobin family 2A member 2)
- MYLK (myosin light chain kinase)
- CALD1 (caldesmon 1)
- GPR171 (G protein-coupled receptor 171)
- HOXB7 (homeobox B7)
- CXCL3 (C-X-C motif chemokine ligand 3)
- POSTN (periostin)
- ANP32B (acidic nuclear phosphoprotein 32 family member B)
- CCL4 (C-C motif chemokine ligand 4)
- RRP1B (ribosomal RNA processing 1B)
- CHERP (calcium homeostasis endoplasmic reticulum protein)
- HSD11B2 (hydroxysteroid 11-beta dehydrogenase 2)
- HMGB2 (high mobility group box 2)
- IL1B (interleukin 1 beta)
- ICAM3 (intercellular adhesion molecule 3)
- RCAN1 (regulator of calcineurin 1)
- MPO (myeloperoxidase)
- GSTM1 (glutathione S-transferase mu 1)
- XRCC5 (X-ray repair cross complementing 5)
- CXCL8 (C-X-C motif chemokine ligand 8)
- COL4A2 (collagen type IV alpha 2 chain)
- CEACAM1 (CEA cell adhesion molecule 1)
- IGFBP7 (insulin like growth factor binding protein 7)
- GAL (galanin and GMAP prepropeptide)
- CXCL14 (C-X-C motif chemokine ligand 14)
- ADH1C (alcohol dehydrogenase 1C (class I), gamma polypeptide)
- GSTM2 (glutathione S-transferase mu 2)
- SET (SET nuclear proto-oncogene)
- APOBEC3B (apolipoprotein B mRNA editing enzyme catalytic subunit 3B)
- E2F2 (E2F transcription factor 2)
- TYMS (thymidylate synthetase)
- SCGB1D2 (secretoglobin family 1D member 2)
- LYRM1 (LYR motif containing 1)
- PDK4 (pyruvate dehydrogenase kinase 4)
- CD69 (CD69 molecule)
- SLC25A13 (solute carrier family 25 member 13)
- BTG3 (BTG anti-proliferation factor 3)
- ITM2A (integral membrane protein 2A)
- PYCR1 (pyrroline-5-carboxylate reductase 1)
- MCM7 (minichromosome maintenance complex component 7)

Set: LJP006 MCF10A 24H-XMD11-85H-10
